Gene list: CPC006 A549 6H-pf 750-80.0
Species: Homo sapiens
Database: Enrichr library LINCS L1000 Chem Pert
Set type: genes differentially expressed after treatment with a drug or compound
Resource: https://clue.io/

Up-regulated or higher (125):
- NQO2 (N-ribosyldihydronicotinamide:quinone dehydrogenase 2)
- CDH3 (cadherin 3)
- JUN (Jun proto-oncogene, AP-1 transcription factor subunit)
- PAX8 (paired box 8)
- ITGA4 (integrin subunit alpha 4)
- CEP76 (centrosomal protein 76)
- NOP14-AS1 (NOP14 antisense RNA 1)
- ASS1 (argininosuccinate synthase 1)
- DNMT3L (DNA methyltransferase 3 like)
- FOXRED2 (FAD dependent oxidoreductase domain containing 2)
- C5 (complement C5)
- DHRS12 (dehydrogenase/reductase 12)
- C11orf71 (chromosome 11 open reading frame 71)
- KIAA0753 (KIAA0753)
- WIPI1 (WD repeat domain, phosphoinositide interacting 1)
- ATP6V0C (ATPase H+ transporting V0 subunit c)
- PGRMC1 (progesterone receptor membrane component 1)
- AGL (amylo-alpha-1,6-glucosidase and 4-alpha-glucanotransferase)
- CPSF7 (cleavage and polyadenylation specific factor 7)
- COL1A1 (collagen type I alpha 1 chain)
- RPL37 (ribosomal protein L37)
- C1orf35 (chromosome 1 open reading frame 35)
- TAF6 (TATA-box binding protein associated factor 6)
- HUS1 (HUS1 checkpoint clamp component)
- FAIM (Fas apoptotic inhibitory molecule)
- ATG10 (autophagy related 10)
- GPR22 (G protein-coupled receptor 22)
- ERAP1 (endoplasmic reticulum aminopeptidase 1)
- NR3C1 (nuclear receptor subfamily 3 group C member 1)
- EPN2 (epsin 2)
- DYNC2LI1 (dynein cytoplasmic 2 light intermediate chain 1)
- HNF4G (hepatocyte nuclear factor 4 gamma)
- CAPN6 (calpain 6)
- BTF3P11 (basic transcription factor 3 pseudogene 11)
- FBN1 (fibrillin 1)
- RIMS2 (regulating synaptic membrane exocytosis 2)
- FOSL1 (FOS like 1, AP-1 transcription factor subunit)
- APBB2 (amyloid beta precursor protein binding family B member 2)
- PPP1R14B (protein phosphatase 1 regulatory inhibitor subunit 14B)
- IL6ST (interleukin 6 cytokine family signal transducer)
- AP2S1 (adaptor related protein complex 2 subunit sigma 1)
- MAGOHB (mago homolog B, exon junction complex subunit)
- C2CD5 (C2 calcium dependent domain containing 5)
- EIF1AX (eukaryotic translation initiation factor 1A X-linked)
- ARHGAP35 (Rho GTPase activating protein 35)
- CGREF1 (cell growth regulator with EF-hand domain 1)
- GULP1 (GULP PTB domain containing engulfment adaptor 1)
- AURKA (aurora kinase A)
- HUNK (hormonally up-regulated Neu-associated kinase)
- COL8A2 (collagen type VIII alpha 2 chain)
- CNTN1 (contactin 1)
- CH25H (cholesterol 25-hydroxylase)
- CD80 (CD80 molecule)
- SLC5A6 (solute carrier family 5 member 6)
- NPHP4 (nephrocystin 4)
- PLXDC1 (plexin domain containing 1)
- ST6GAL1 (ST6 beta-galactoside alpha-2,6-sialyltransferase 1)
- ADCYAP1 (adenylate cyclase activating polypeptide 1)
- CDC40 (cell division cycle 40)
- EDA (ectodysplasin A)
- FBXL12 (F-box and leucine rich repeat protein 12)
- THAP11 (THAP domain containing 11)
- EPOR (erythropoietin receptor)
- MNAT1 (MNAT1 component of CDK activating kinase)
- CA4 (carbonic anhydrase 4)
- MAIP1 (matrix AAA peptidase interacting protein 1)
- ADH5 (alcohol dehydrogenase 5 (class III), chi polypeptide)
- CREB1 (cAMP responsive element binding protein 1)
- PRCP (prolylcarboxypeptidase)
- DRD2 (dopamine receptor D2)
- CUL4B (cullin 4B)
- NAXD (NAD(P)HX dehydratase)
- PLEKHH3 (pleckstrin homology, MyTH4 and FERM domain containing H3)
- ANAPC5 (anaphase promoting complex subunit 5)
- UBQLN2 (ubiquilin 2)
- PRKAG2 (protein kinase AMP-activated non-catalytic subunit gamma 2)
- ABCA4 (ATP binding cassette subfamily A member 4)
- NOLC1 (nucleolar and coiled-body phosphoprotein 1)
- SLC14A2 (solute carrier family 14 member 2)
- ACTG1 (actin gamma 1)
- PLXNB1 (plexin B1)
- FGA (fibrinogen alpha chain)
- CASP10 (caspase 10)
- ATP1A1 (ATPase Na+/K+ transporting subunit alpha 1)
- TCERG1 (transcription elongation regulator 1)
- ASRGL1 (asparaginase and isoaspartyl peptidase 1)
- CBLL1 (Cbl proto-oncogene like 1)
- MVB12B (multivesicular body subunit 12B)
- SOX11 (SRY-box transcription factor 11)
- GABRB3 (gamma-aminobutyric acid type A receptor subunit beta3)
- CCDC59 (coiled-coil domain containing 59)
- UBE2C (ubiquitin conjugating enzyme E2 C)
- HEMK1 (HemK methyltransferase 1, mitochondrial release factors N(5)-glutamine)
- HACD3 (3-hydroxyacyl-CoA dehydratase 3)
- DCAF10 (DDB1 and CUL4 associated factor 10)
- GNG5 (G protein subunit gamma 5)
- NOS3 (nitric oxide synthase 3)
- PAIP1 (poly(A) binding protein interacting protein 1)
- CENPS (centromere protein S)
- UTP25 (UTP25 small subunit processome component)
- GRID2 (glutamate ionotropic receptor delta type subunit 2)
- RNASEH2A (ribonuclease H2 subunit A)
- FFAR2 (free fatty acid receptor 2)
- GATA3 (GATA binding protein 3)
- EPHA3 (EPH receptor A3)
- TRIM13 (tripartite motif containing 13)
- CNPPD1 (cyclin Pas1/PHO80 domain containing 1)
- CCL25 (C-C motif chemokine ligand 25)
- HSD17B11 (hydroxysteroid 17-beta dehydrogenase 11)
- CFH (complement factor H)
- IL22RA1 (interleukin 22 receptor subunit alpha 1)
- HDAC6 (histone deacetylase 6)
- ASMT (acetylserotonin O-methyltransferase)
- HLF (HLF transcription factor, PAR bZIP family member)
- ZNF821 (zinc finger protein 821)
- ARSD (arylsulfatase D)
- AP3B1 (adaptor related protein complex 3 subunit beta 1)
- APEH (acylaminoacyl-peptide hydrolase)
- CLDN7 (claudin 7)
- SNCA (synuclein alpha)
- CPN2 (carboxypeptidase N subunit 2)
- SLC38A6 (solute carrier family 38 member 6)
- CLDND1 (claudin domain containing 1)
- CXCR5 (C-X-C motif chemokine receptor 5)
- DPM2 (dolichyl-phosphate mannosyltransferase subunit 2, regulatory)

Down-regulated or lower (53):
- ACKR2 (atypical chemokine receptor 2)
- ALDH9A1 (aldehyde dehydrogenase 9 family member A1)
- ALDOA (aldolase, fructose-bisphosphate A)
- AMZ2 (archaelysin family metallopeptidase 2)
- APPBP2 (amyloid beta precursor protein binding protein 2)
- ASGR1 (asialoglycoprotein receptor 1)
- ASXL2 (ASXL transcriptional regulator 2)
- ATP8B4 (ATPase phospholipid transporting 8B4 (putative))
- B3GALT1 (beta-1,3-galactosyltransferase 1)
- BTD (biotinidase)
- CACNB1 (calcium voltage-gated channel auxiliary subunit beta 1)
- CCHCR1 (coiled-coil alpha-helical rod protein 1)
- CCND3 (cyclin D3)
- CD320 (CD320 molecule)
- CILP (cartilage intermediate layer protein)
- COG7 (component of oligomeric golgi complex 7)
- COL18A1 (collagen type XVIII alpha 1 chain)
- CPM (carboxypeptidase M)
- CUL9 (cullin 9)
- DHRS7 (dehydrogenase/reductase 7)
- DRAM1 (DNA damage regulated autophagy modulator 1)
- DYNLL1 (dynein light chain LC8-type 1)
- DYRK1B (dual specificity tyrosine phosphorylation regulated kinase 1B)
- EED (embryonic ectoderm development)
- EGFR (epidermal growth factor receptor)
- EML3 (EMAP like 3)
- GABRR2 (gamma-aminobutyric acid type A receptor subunit rho2)
- GOLT1B (golgi transport 1B)
- GRM1 (glutamate metabotropic receptor 1)
- HROB (homologous recombination factor with OB-fold)
- HSPH1 (heat shock protein family H (Hsp110) member 1)
- IPO7 (importin 7)
- ITGA2B (integrin subunit alpha 2b)
- LINC01565 (long independently transcribed non-coding RNA 1565)
- MBNL1 (muscleblind like splicing regulator 1)
- MELK (maternal embryonic leucine zipper kinase)
- NPR2 (natriuretic peptide receptor 2)
- NRAS (NRAS proto-oncogene, GTPase)
- NUDT21 (nudix hydrolase 21)
- PCM1 (pericentriolar material 1)
- PPP1R17 (protein phosphatase 1 regulatory subunit 17)
- PPP1R7 (protein phosphatase 1 regulatory subunit 7)
- PPWD1 (peptidylprolyl isomerase domain and WD repeat containing 1)
- PRDM14 (PR/SET domain 14)
- PTK2B (protein tyrosine kinase 2 beta)
- PTPA (protein phosphatase 2 phosphatase activator)
- RPN1 (ribophorin I)
- SMC4 (structural maintenance of chromosomes 4)
- STAT3 (signal transducer and activator of transcription 3)
- TAX1BP3 (Tax1 binding protein 3)
- TUBB6 (tubulin beta 6 class V)
- WDTC1 (WD and tetratricopeptide repeats 1)
- ZNF232 (zinc finger protein 232)
